Organism: Homo sapiens
Source: Harmonizome dataset Tahoe Therapeutics Tahoe 100M Perturbation Atlas
Set type: drug perturbation
Association: gene-drug perturbation associations by differential expression of gene following drug perturbation
Measurement: gene expression by RNA-seq

Increased expression (100):
- GPRC5A (G protein-coupled receptor class C group 5 member A)
- PLAT (plasminogen activator, tissue type)
- NAMPT (nicotinamide phosphoribosyltransferase)
- ARHGAP9 (Rho GTPase activating protein 9)
- CMIP (c-Maf inducing protein)
- CUL4B (cullin 4B)
- ANLN (anillin, actin binding protein)
- VCL (vinculin)
- FLNB (filamin B)
- PTPN1 (protein tyrosine phosphatase non-receptor type 1)
- BCL2L1 (BCL2 like 1)
- CEMIP (cell migration inducing hyaluronidase 1)
- SLC45A4 (solute carrier family 45 member 4)
- TGM2 (transglutaminase 2)
- POLR2A (RNA polymerase II subunit A)
- PLEC (plectin)
- COL26A1 (collagen type XXVI alpha 1 chain)
- PCCA (propionyl-CoA carboxylase subunit alpha)
- HYCC2 (hyccin PI4KA lipid kinase complex subunit 2)
- RERE (arginine-glutamic acid dipeptide repeats)
- ALDH3A1 (aldehyde dehydrogenase 3 family member A1)
- DLG1 (discs large MAGUK scaffold protein 1)
- LIFR (LIF receptor subunit alpha)
- ALDH1A3 (aldehyde dehydrogenase 1 family member A3)
- ANKRD28 (ankyrin repeat domain 28)
- IL1RAP (interleukin 1 receptor accessory protein)
- EPHA2 (EPH receptor A2)
- CTNND1 (catenin delta 1)
- NCOA3 (nuclear receptor coactivator 3)
- NPEPPS (aminopeptidase puromycin sensitive)
- MBNL2 (muscleblind like splicing regulator 2)
- PDK3 (pyruvate dehydrogenase kinase 3)
- NCEH1 (neutral cholesterol ester hydrolase 1)
- ABLIM2 (actin binding LIM protein family member 2)
- ST6GALNAC3 (ST6 N-acetylgalactosaminide alpha-2,6-sialyltransferase 3)
- SHB (SH2 domain containing adaptor protein B)
- GATA6 (GATA binding protein 6)
- WDR26 (WD repeat domain 26)
- ARRDC3 (arrestin domain containing 3)
- PHF21A (PHD finger protein 21A)
- EFHD2 (EF-hand domain family member D2)
- TRIO (trio Rho guanine nucleotide exchange factor)
- EMP1 (epithelial membrane protein 1)
- TRAPPC9 (trafficking protein particle complex subunit 9)
- TXNRD1 (thioredoxin reductase 1)
- FHIP1A (FHF complex subunit HOOK interacting protein 1A)
- ANKRD33B (ankyrin repeat domain 33B)
- PTEN (phosphatase and tensin homolog)
- TNFRSF10D (TNF receptor superfamily member 10d)
- KDM3A (lysine demethylase 3A)
- NR6A1 (nuclear receptor subfamily 6 group A member 1)
- VMP1 (vacuole membrane protein 1)
- GOLGA4 (golgin A4)
- MINDY2 (MINDY lysine 48 deubiquitinase 2)
- REV3L (REV3 like, DNA directed polymerase zeta catalytic subunit)
- TAOK3 (TAO kinase 3)
- ADARB1 (adenosine deaminase RNA specific B1)
- HIP1 (huntingtin interacting protein 1)
- BZW2 (basic leucine zipper and W2 domains 2)
- MNAT1 (MNAT1 component of CDK activating kinase)
- FAM13A (family with sequence similarity 13 member A)
- PPFIBP1 (PPFIB scaffold protein 1)
- SNX29 (sorting nexin 29)
- DHRS3 (dehydrogenase/reductase 3)
- GLS2 (glutaminase 2)
- PIBF1 (progesterone immunomodulatory binding factor 1)
- IRF2BP2 (interferon regulatory factor 2 binding protein 2)
- NUP58 (nucleoporin 58)
- SND1 (staphylococcal nuclease and tudor domain containing 1)
- RALGAPA2 (Ral GTPase activating protein catalytic subunit alpha 2)
- PLAC8 (placenta associated 8)
- ZNF217 (zinc finger protein 217)
- COG5 (component of oligomeric golgi complex 5)
- BRWD3 (bromodomain and WD repeat domain containing 3)
- SERTAD2 (SERTA domain containing 2)
- NGLY1 (N-glycanase 1)
- EDA (ectodysplasin A)
- RB1CC1 (RB1 inducible coiled-coil 1)
- KDM5B (lysine demethylase 5B)
- TUFT1 (tuftelin 1)
- CHSY1 (chondroitin sulfate synthase 1)
- LMNA (lamin A/C)
- SRP54 (signal recognition particle 54)
- SMG1 (SMG1 nonsense mediated mRNA decay associated PI3K related kinase)
- PHLDA1 (pleckstrin homology like domain family A member 1)
- NRG1 (neuregulin 1)
- EXOC6B (exocyst complex component 6B)
- HERC3 (HECT and RLD domain containing E3 ubiquitin protein ligase 3)
- RLF (RLF zinc finger)
- SQLE (squalene epoxidase)
- GMDS (GDP-mannose 4,6-dehydratase)
- EZR (ezrin)
- SLC25A37 (solute carrier family 25 member 37)
- SEPTIN9 (septin 9)
- RNF19B (ring finger protein 19B)
- EML6 (EMAP like 6)
- THOC2 (THO complex subunit 2)
- HIF1A (hypoxia inducible factor 1 subunit alpha)
- ARL5B (ARF like GTPase 5B)
- STAT3 (signal transducer and activator of transcription 3)

Decreased expression (100):
- CD55 (CD55 molecule (Cromer blood group))
- IL1RAPL1 (interleukin 1 receptor accessory protein like 1)
- TIMP3 (TIMP metallopeptidase inhibitor 3)
- MTSS1 (MTSS I-BAR domain containing 1)
- HSPA5 (heat shock protein family A (Hsp70) member 5)
- PDLIM5 (PDZ and LIM domain 5)
- SLC35F3 (solute carrier family 35 member F3)
- LMO7 (LIM domain 7)
- PDE4D (phosphodiesterase 4D)
- KCNMA1 (potassium calcium-activated channel subfamily M alpha 1)
- ST3GAL6 (ST3 beta-galactoside alpha-2,3-sialyltransferase 6)
- PALM2AKAP2 (PALM2 and AKAP2 fusion)
- HSP90B1 (heat shock protein 90 beta family member 1)
- RAI14 (retinoic acid induced 14)
- STC1 (stanniocalcin 1)
- ALCAM (activated leukocyte cell adhesion molecule)
- INTS6 (integrator complex subunit 6)
- TPT1 (tumor protein, translationally-controlled 1)
- ANO1 (anoctamin 1)
- HERC4 (HECT and RLD domain containing E3 ubiquitin protein ligase 4)
- LRRFIP1 (LRR binding FLII interacting protein 1)
- NRIP1 (nuclear receptor interacting protein 1)
- HMGA2 (high mobility group AT-hook 2)
- RASAL2 (RAS protein activator like 2)
- SULF2 (sulfatase 2)
- ABI3BP (ABI family member 3 binding protein)
- BCAR3 (BCAR3 adaptor protein, NSP family member)
- PALLD (palladin, cytoskeletal associated protein)
- LAMC2 (laminin subunit gamma 2)
- DPYD (dihydropyrimidine dehydrogenase)
- ARL6IP1 (ARL6 interacting reticulophagy regulator 1)
- MT2A (metallothionein 2A)
- GBE1 (1,4-alpha-glucan branching enzyme 1)
- PLS3 (plastin 3)
- HSP90AA1 (heat shock protein 90 alpha family class A member 1)
- AHNAK (AHNAK nucleoprotein)
- LDHA (lactate dehydrogenase A)
- ZEB1 (zinc finger E-box binding homeobox 1)
- CDK6 (cyclin dependent kinase 6)
- MACF1 (microtubule actin crosslinking factor 1)
- GNB1 (G protein subunit beta 1)
- GRB10 (growth factor receptor bound protein 10)
- MYOF (myoferlin)
- RNF217 (ring finger protein 217)
- UTRN (utrophin)
- MECOM (MDS1 and EVI1 complex locus)
- RCOR1 (REST corepressor 1)
- PODXL (podocalyxin like)
- HIVEP3 (HIVEP zinc finger 3)
- DDX60L (DExD/H-box 60 like)
- RPS8 (ribosomal protein S8)
- PTK2 (protein tyrosine kinase 2)
- PRSS23 (serine protease 23)
- SQSTM1 (sequestosome 1)
- H1-0 (H1.0 linker histone)
- CNTNAP3 (contactin associated protein family member 3)
- CDH11 (cadherin 11)
- CALR (calreticulin)
- HSPG2 (heparan sulfate proteoglycan 2)
- EPB41L1 (erythrocyte membrane protein band 4.1 like 1)
- RABGAP1L (RAB GTPase activating protein 1 like)
- TNS3 (tensin 3)
- RPS6 (ribosomal protein S6)
- EFNA5 (ephrin A5)
- TSC22D1 (TSC22 domain family member 1)
- DGKH (diacylglycerol kinase eta)
- RALY (RALY heterogeneous nuclear ribonucleoprotein)
- KLF5 (KLF transcription factor 5)
- JMJD1C (jumonji domain containing 1C)
- HIVEP1 (HIVEP zinc finger 1)
- PSD3 (pleckstrin and Sec7 domain containing 3)
- RIGI (RNA sensor RIG-I)
- DOK5 (docking protein 5)
- RPL37 (ribosomal protein L37)
- BRIP1 (BRCA1 interacting DNA helicase 1)
- CLIC4 (CLIC family member 4)
- MAP4K4 (mitogen-activated protein kinase kinase kinase kinase 4)
- ADAMTS6 (ADAM metallopeptidase with thrombospondin type 1 motif 6)
- KIAA1671 (KIAA1671)
- GAPDH (glyceraldehyde-3-phosphate dehydrogenase)
- HIVEP2 (HIVEP zinc finger 2)
- FUT8 (fucosyltransferase 8)
- RPL11 (ribosomal protein L11)
- LOC112694756 (uncharaterized LOC112694756)
- ITGA3 (integrin subunit alpha 3)
- PARP14 (poly(ADP-ribose) polymerase family member 14)
- FTH1 (ferritin heavy chain 1)
- PHLDB2 (pleckstrin homology like domain family B member 2)
- THSD4 (thrombospondin type 1 domain containing 4)
- MAP1LC3B (microtubule associated protein 1 light chain 3 beta)
- SULF1 (sulfatase 1)
- IFIT2 (interferon induced protein with tetratricopeptide repeats 2)
- EXOC4 (exocyst complex component 4)
- IFI44L (interferon induced protein 44 like)
- YWHAB (tyrosine 3-monooxygenase/tryptophan 5-monooxygenase activation protein beta)
- EGFR (epidermal growth factor receptor)
- ANXA2 (annexin A2)
- RAD51B (RAD51 paralog B)
- HDAC9 (histone deacetylase 9)
- RPS12 (ribosomal protein S12)

Gene list: Panobinostat_Hs 766T
Panobinostat perturbation in Hs 766T cell line (Tahoe Therapeutics)
